Organism: Homo sapiens
Source: Harmonizome dataset Carcinogenome Chemical Perturbation Carcinogenicity Signatures
Set type: small molecule perturbation
Association: gene-small molecule perturbation associations by differential expression of gene following small molecule perturbation
Measurement: gene expression by L1000 assay

Increased expression (11):
- PTGS2 (prostaglandin-endoperoxide synthase 2)
- SNAP25 (synaptosome associated protein 25)
- WIF1 (Wnt inhibitory factor 1)
- RPP38 (ribonuclease P/MRP subunit p38)
- AXIN1 (axin 1)
- NOSIP (nitric oxide synthase interacting protein)
- RFX5 (regulatory factor X5)
- MCUR1 (mitochondrial calcium uniporter regulator 1)
- CCDC85B (coiled-coil domain containing 85B)
- GNA15 (G protein subunit alpha 15)
- CASP7 (caspase 7)

Decreased expression (20):
SLC35F2, COG2, SGK1, TSPAN4, DNAJA3, ANKRD10, PPP2R5E, CSRP1, SNX7, WASHC4, SERPING1, EXOSC10, WDR46, GBP2, NEDD4, AADAC, CYP3A7-CYP3A51P, SMPDL3A, PACSIN2, IL4R

Set: CRCGN017_MCF10A.WT.HP_24H:M20
penicillin-v-potassium 33.64 um perturbation at 24 h in MCF10A.WT.HP (Carcinogenome)
